Organism: Homo sapiens
Source: Harmonizome dataset Tahoe Therapeutics Tahoe 100M Perturbation Atlas
Set type: drug perturbation
Association: gene-drug perturbation associations by differential expression of gene following drug perturbation
Measurement: gene expression by RNA-seq

Increased expression (100):
- ZC3HAV1 (zinc finger CCCH-type containing, antiviral 1)
- ENO2 (enolase 2)
- ACTG1 (actin gamma 1)
- DLGAP4 (DLG associated protein 4)
- VIM (vimentin)
- SMAD3 (SMAD family member 3)
- TPT1 (tumor protein, translationally-controlled 1)
- SLC38A2 (solute carrier family 38 member 2)
- INTS6 (integrator complex subunit 6)
- LOC112694756 (uncharaterized LOC112694756)
- LPP (LIM domain containing preferred translocation partner in lipoma)
- MAP4K4 (mitogen-activated protein kinase kinase kinase kinase 4)
- ANKHD1 (ankyrin repeat and KH domain containing 1)
- PDE8A (phosphodiesterase 8A)
- DST (dystonin)
- RIGI (RNA sensor RIG-I)
- PGK1 (phosphoglycerate kinase 1)
- EXT1 (exostosin glycosyltransferase 1)
- EGR1 (early growth response 1)
- TIMP2 (TIMP metallopeptidase inhibitor 2)
- RPL26 (ribosomal protein L26)
- RPL34 (ribosomal protein L34)
- RPLP1 (ribosomal protein lateral stalk subunit P1)
- ZSWIM6 (zinc finger SWIM-type containing 6)
- TMSB10 (thymosin beta 10)
- GPRC5A (G protein-coupled receptor class C group 5 member A)
- LUC7L3 (LUC7 like 3 pre-mRNA splicing factor)
- NDRG1 (N-myc downstream regulated 1)
- RPL23 (ribosomal protein L23)
- FTH1 (ferritin heavy chain 1)
- ABL2 (ABL proto-oncogene 2, non-receptor tyrosine kinase)
- HLA-A (major histocompatibility complex, class I, A)
- NEDD4L (NEDD4 like E3 ubiquitin protein ligase)
- CTNND1 (catenin delta 1)
- JARID2 (jumonji and AT-rich interaction domain containing 2)
- DNAAF9 (dynein axonemal assembly factor 9)
- ZFP36L1 (ZFP36 like 1 zinc finger CCCH-type)
- ANKRD11 (ankyrin repeat domain 11)
- RPL37A (ribosomal protein L37a)
- TBC1D8 (TBC1 domain family member 8)
- PHLDA1 (pleckstrin homology like domain family A member 1)
- HLA-B (major histocompatibility complex, class I, B)
- BASP1 (brain abundant membrane attached signal protein 1)
- AEBP2 (AE binding protein 2)
- PALM2AKAP2 (PALM2 and AKAP2 fusion)
- RPS8 (ribosomal protein S8)
- NFE2L2 (NFE2 like bZIP transcription factor 2)
- HERC4 (HECT and RLD domain containing E3 ubiquitin protein ligase 4)
- RERE (arginine-glutamic acid dipeptide repeats)
- AP3D1 (adaptor related protein complex 3 subunit delta 1)
- H3-3B (H3.3 histone B)
- SCAPER (S-phase cyclin A associated protein in the ER)
- ATM (ATM serine/threonine kinase)
- CYTH1 (cytohesin 1)
- RBM39 (RNA binding motif protein 39)
- SMYD3 (SET and MYND domain containing 3)
- RPL9 (ribosomal protein L9)
- PKM (pyruvate kinase M1/2)
- ANGPTL4 (angiopoietin like 4)
- RPS12 (ribosomal protein S12)
- MSN (moesin)
- SATB2 (SATB homeobox 2)
- NACA (nascent polypeptide associated complex subunit alpha)
- CAVIN1 (caveolae associated protein 1)
- BRD4 (bromodomain containing 4)
- ABTB2 (ankyrin repeat and BTB domain containing 2)
- PDE4D (phosphodiesterase 4D)
- KMT2D (lysine methyltransferase 2D)
- SLC16A3 (solute carrier family 16 member 3)
- HLA-C (major histocompatibility complex, class I, C)
- AREG (amphiregulin)
- DDX17 (DEAD-box helicase 17)
- TCERG1 (transcription elongation regulator 1)
- IER3 (immediate early response 3)
- PABPC1 (poly(A) binding protein cytoplasmic 1)
- WDFY2 (WD repeat and FYVE domain containing 2)
- RBM25 (RNA binding motif protein 25)
- HSP90AA1 (heat shock protein 90 alpha family class A member 1)
- FTL (ferritin light chain)
- MARK3 (microtubule affinity regulating kinase 3)
- NCOR2 (nuclear receptor corepressor 2)
- VEGFA (vascular endothelial growth factor A)
- EHMT1 (euchromatic histone lysine methyltransferase 1)
- DDX10 (DEAD-box helicase 10)
- IGF1R (insulin like growth factor 1 receptor)
- RELA (RELA proto-oncogene, NF-kB subunit)
- FSCN1 (fascin actin-bundling protein 1)
- PTMA (prothymosin alpha)
- HIPK2 (homeodomain interacting protein kinase 2)
- SAFB2 (scaffold attachment factor B2)
- RPS6 (ribosomal protein S6)
- STAT3 (signal transducer and activator of transcription 3)
- MYO9B (myosin IXB)
- TJP1 (tight junction protein 1)
- ACTN1 (actinin alpha 1)
- CAMKMT (calmodulin-lysine N-methyltransferase)
- ERBIN (erbb2 interacting protein)
- CDH4 (cadherin 4)
- DNAJA1 (DnaJ heat shock protein family (Hsp40) member A1)
- DSCAM (DS cell adhesion molecule)

Decreased expression (100):
- GAPDH (glyceraldehyde-3-phosphate dehydrogenase)
- FNDC3B (fibronectin type III domain containing 3B)
- TRIO (trio Rho guanine nucleotide exchange factor)
- UACA (uveal autoantigen with coiled-coil domains and ankyrin repeats)
- CLASP1 (cytoplasmic linker associated protein 1)
- TOP2A (DNA topoisomerase II alpha)
- ERRFI1 (ERBB receptor feedback inhibitor 1)
- BIRC3 (baculoviral IAP repeat containing 3)
- KIF5B (kinesin family member 5B)
- SEC24A (SEC24 homolog A, COPII component)
- AHCTF1 (AT-hook containing transcription factor 1)
- ARIH1 (ariadne RBR E3 ubiquitin protein ligase 1)
- ZNF292 (zinc finger protein 292)
- MIS18BP1 (MIS18 binding protein 1)
- NAP1L1 (nucleosome assembly protein 1 like 1)
- AHR (aryl hydrocarbon receptor)
- IGFBP3 (insulin like growth factor binding protein 3)
- HIPK3 (homeodomain interacting protein kinase 3)
- CCDC91 (coiled-coil domain containing 91)
- STARD4 (StAR related lipid transfer domain containing 4)
- CNOT2 (CCR4-NOT transcription complex subunit 2)
- TAOK1 (TAO kinase 1)
- ZC3H11A (zinc finger CCCH-type containing 11A)
- PFN1 (profilin 1)
- AKAP9 (A-kinase anchoring protein 9)
- PAPOLA (poly(A) polymerase alpha)
- CSNK1A1 (casein kinase 1 alpha 1)
- PRKDC (protein kinase, DNA-activated, catalytic subunit)
- NR1D2 (nuclear receptor subfamily 1 group D member 2)
- ARL5B (ARF like GTPase 5B)
- SETX (senataxin)
- TXNRD1 (thioredoxin reductase 1)
- ECT2 (epithelial cell transforming 2)
- BRAF (B-Raf proto-oncogene, serine/threonine kinase)
- KIDINS220 (kinase D interacting substrate 220)
- GOLT1B (golgi transport 1B)
- FXR1 (FMR1 autosomal homolog 1)
- PNRC1 (proline rich nuclear receptor coactivator 1)
- CKAP5 (cytoskeleton associated protein 5)
- PLOD2 (procollagen-lysine,2-oxoglutarate 5-dioxygenase 2)
- KIAA1328 (KIAA1328)
- NEDD4 (NEDD4 E3 ubiquitin protein ligase)
- ATP11B (ATPase phospholipid transporting 11B (putative))
- MKI67 (marker of proliferation Ki-67)
- RHEB (Ras homolog, mTORC1 binding)
- UBQLN1 (ubiquilin 1)
- ATP13A3 (ATPase 13A3)
- PJA2 (praja ring finger ubiquitin ligase 2)
- NGLY1 (N-glycanase 1)
- ANXA5 (annexin A5)
- CKAP2L (cytoskeleton associated protein 2L)
- ARL8B (ARF like GTPase 8B)
- RAB22A (RAB22A, member RAS oncogene family)
- ACTR2 (actin related protein 2)
- SLC2A3 (solute carrier family 2 member 3)
- BSG (basigin (Ok blood group))
- CEMIP2 (cell migration inducing hyaluronidase 2)
- UTRN (utrophin)
- HNRNPA2B1 (heterogeneous nuclear ribonucleoprotein A2/B1)
- APLP2 (amyloid beta precursor like protein 2)
- TBC1D5 (TBC1 domain family member 5)
- CNOT4 (CCR4-NOT transcription complex subunit 4)
- RB1CC1 (RB1 inducible coiled-coil 1)
- DOCK4 (dedicator of cytokinesis 4)
- PRPF8 (pre-mRNA processing factor 8)
- MAP3K2 (mitogen-activated protein kinase kinase kinase 2)
- TMEM123 (transmembrane protein 123)
- IL6ST (interleukin 6 cytokine family signal transducer)
- WAC (WW domain containing adaptor with coiled-coil)
- MORF4L1 (mortality factor 4 like 1)
- SYNE2 (spectrin repeat containing nuclear envelope protein 2)
- SPAG9 (sperm associated antigen 9)
- SETD5 (SET domain containing 5)
- SS18 (SS18 subunit of BAF chromatin remodeling complex)
- PPIG (peptidylprolyl isomerase G)
- SEPTIN7 (septin 7)
- CALM2 (calmodulin 2)
- COG5 (component of oligomeric golgi complex 5)
- CEP170 (centrosomal protein 170)
- TFG (trafficking from ER to golgi regulator)
- BTBD7 (BTB domain containing 7)
- ITPRID2 (ITPR interacting domain containing 2)
- HSPA9 (heat shock protein family A (Hsp70) member 9)
- PRP4K (pre-mRNA processing factor kinase PRP4K)
- CKAP2 (cytoskeleton associated protein 2)
- RAB1A (RAB1A, member RAS oncogene family)
- DDX60 (DExD/H-box helicase 60)
- DIAPH1 (diaphanous related formin 1)
- BDP1 (BDP1 general transcription factor IIIB subunit)
- NPAT (nuclear protein, coactivator of histone transcription)
- SREK1 (splicing regulatory glutamic acid and lysine rich protein 1)
- RLF (RLF zinc finger)
- SMCHD1 (structural maintenance of chromosomes flexible hinge domain containing 1)
- ZBTB10 (zinc finger and BTB domain containing 10)
- BRIP1 (BRCA1 interacting DNA helicase 1)
- RIN2 (Ras and Rab interactor 2)
- BUB1 (BUB1 mitotic checkpoint serine/threonine kinase)
- KTN1 (kinectin 1)
- TES (testin LIM domain protein)
- DEK (DEK proto-oncogene)

Set: Futibatinib_SW 1271
Futibatinib perturbation in SW 1271 cell line (Tahoe Therapeutics)
